BRD-K87904882_chelerythrine chloride_A549_24_h_10_um
Homo sapiens, Harmonizome dataset LINCS L1000 CMAP Signatures of Differentially Expressed Genes for Small Molecules

Set type: small molecule perturbation
Association: gene-small molecule associations by differential expression of gene following small molecule perturbation
Measurement: gene expression by L1000 assay

Increased expression (67):
IGFBP7, IGKV1-5, RCAN2, HLA-DQA1, COLEC12, TIMP3, CYP4B1, ERBB4, MAFB, SQOR, CD9, BMP2, IGF2BP3, RGS5, SPRY1, GAGE3, IGHM, DLK1, CLEC3B, CPB1, SPARCL1, CADM1, ANPEP, COL6A2, GATA3,
MFAP5, C1QB, POSTN, IGKV4-1, ATF3, EIF5A, FXYD6, COL1A2, CD163, VNN1, UCP2, SERPING1, 1060P11.3, SDC4, DKK3, ALDOB, COL6A1, STC1, PODXL, HLA-DQB1, GAS6, G0S2, TCF4, CES2, XIST,
FOS, RAB25, H1-2, PLEKHM1, ZNF423, CXCL9, ASPN, FAM107A, C1QA, FGFR2, ASS1, RNASE1, THBS2, GPX3, VSIG4, TPPP3, C3

Decreased expression (26):
RARRES1, S100P, TCN1, DCK, ASCC3, AMD1, IARS1, TARP, IL6ST, SERPINB3, MARCKSL1, ALDH3A1, LXN, CLTC, PTP4A2, NRIP1, PRKCA, CEACAM6, S100A12, OPN3, MMP7, HEATR1, TGFBI, GCA, DDX3Y,
ZDHHC6
